Set: Adenosine_COLO 205
Species: Homo sapiens
Database: Harmonizome dataset Tahoe Therapeutics Tahoe 100M Perturbation Atlas
Description: Adenosine perturbation in COLO 205 cell line (Tahoe Therapeutics)
Set type: drug perturbation
Association: gene-drug perturbation associations by differential expression of gene following drug perturbation
Measurement: gene expression by RNA-seq

Increased expression (100):
TSC22D1, LCN2, VEGFA, MLPH, SMAD3, FAT1, MYH9, CYP3A5, STS, SIPA1L2, SHB, LRCH1, EFNB2, AKAP13, MYO1E, B4GALT5, PHF3, SEPTIN9, SPTBN1, CLDN4, LMO7, BCL2L1, DIAPH1, ITGB1, STK24,
C6orf132, ANXA11, PPP1R15A, ERO1A, FHL2, MT2A, CTNNB1, PRRC2C, ITGA2, ST14, EPB41L1, TMC5, TNFRSF21, ZHX2, CST3, HNRNPU, RPL23, ASPH, AREG, ANXA2, MYO5B, ELF3, SRRM2, CEMIP, PDZD8,
PLAUR, ITGA3, NCOR2, LRP5, SLK, EEF2, BAIAP2L1, CTSB, PITPNC1, PRSS22, PACSIN2, RHPN2, AOPEP, RND3, ATP10B, FTL, FZR1, ANKRD11, IMMP2L, IGF1R, CTNND1, EEF1A1, KRT18, FHIT, HLA-B,
LPP, SLC16A3, EIF3A, SPINT1, JUP, GPRC5A, EPHA2, OARD1, TRIB1, EPAS1, ACTN4, DSPP, ZFP36, FTH1, RPS3, MACF1, SFTPA2, ARRDC3, MATR3, PADI1, HDAC4, ABHD17C, ZC3H13, BICRAL, CALM2

Decreased expression (100):
- HSP90B1 (heat shock protein 90 beta family member 1)
- HSPA5 (heat shock protein family A (Hsp70) member 5)
- BTBD9 (BTB domain containing 9)
- LYZ (lysozyme)
- MBNL2 (muscleblind like splicing regulator 2)
- EPSTI1 (epithelial stromal interaction 1)
- PARP14 (poly(ADP-ribose) polymerase family member 14)
- TPT1 (tumor protein, translationally-controlled 1)
- CANX (calnexin)
- PERP (p53 apoptosis effector related to PMP22)
- SCD (stearoyl-CoA desaturase)
- STAT1 (signal transducer and activator of transcription 1)
- GMDS (GDP-mannose 4,6-dehydratase)
- DNAJC3 (DnaJ heat shock protein family (Hsp40) member C3)
- RIGI (RNA sensor RIG-I)
- AHI1 (Abelson helper integration site 1)
- NPSR1 (neuropeptide S receptor 1)
- PLSCR1 (phospholipid scramblase 1)
- PDIA3 (protein disulfide isomerase family A member 3)
- PTMA (prothymosin alpha)
- NDRG1 (N-myc downstream regulated 1)
- IRF1 (interferon regulatory factor 1)
- RHOBTB3 (Rho related BTB domain containing 3)
- EGLN3 (egl-9 family hypoxia inducible factor 3)
- SP100 (SP100 nuclear body protein)
- RABGAP1L (RAB GTPase activating protein 1 like)
- ZBTB20 (zinc finger and BTB domain containing 20)
- TOP2A (DNA topoisomerase II alpha)
- GFPT1 (glutamine--fructose-6-phosphate transaminase 1)
- UBR2 (ubiquitin protein ligase E3 component n-recognin 2)
- ZKSCAN1 (zinc finger with KRAB and SCAN domains 1)
- FNDC3A (fibronectin type III domain containing 3A)
- ARL6IP1 (ARL6 interacting reticulophagy regulator 1)
- PATJ (PATJ crumbs cell polarity complex component)
- EIF2AK2 (eukaryotic translation initiation factor 2 alpha kinase 2)
- P4HB (prolyl 4-hydroxylase subunit beta)
- GOLGB1 (golgin B1)
- AP3B1 (adaptor related protein complex 3 subunit beta 1)
- ATP1B1 (ATPase Na+/K+ transporting subunit beta 1)
- EGR1 (early growth response 1)
- COG6 (component of oligomeric golgi complex 6)
- MX1 (MX dynamin like GTPase 1)
- SEC31A (SEC31 homolog A, COPII component)
- NT5C3A (5'-nucleotidase, cytosolic IIIA)
- UFM1 (ubiquitin fold modifier 1)
- RAB1A (RAB1A, member RAS oncogene family)
- RNF213 (ring finger protein 213)
- DIAPH3 (diaphanous related formin 3)
- ANKHD1 (ankyrin repeat and KH domain containing 1)
- RUNX1 (RUNX family transcription factor 1)
- PCK1 (phosphoenolpyruvate carboxykinase 1)
- HLA-E (major histocompatibility complex, class I, E)
- MECOM (MDS1 and EVI1 complex locus)
- TTC3 (tetratricopeptide repeat domain 3)
- FNIP1 (folliculin interacting protein 1)
- XAF1 (XIAP associated factor 1)
- PIBF1 (progesterone immunomodulatory binding factor 1)
- CD46 (CD46 molecule)
- NCKAP5 (NCK associated protein 5)
- CHST11 (carbohydrate sulfotransferase 11)
- PABPC1 (poly(A) binding protein cytoplasmic 1)
- ASH1L (ASH1 like histone lysine methyltransferase)
- UBC (ubiquitin C)
- NF1 (neurofibromin 1)
- XRN1 (5'-3' exoribonuclease 1)
- SQSTM1 (sequestosome 1)
- FUT8 (fucosyltransferase 8)
- AHNAK (AHNAK nucleoprotein)
- COPB1 (coat protein complex I subunit beta 1)
- FOXP1 (forkhead box P1)
- GNAS (GNAS complex locus)
- EPB41 (erythrocyte membrane protein band 4.1)
- AGR2 (anterior gradient 2, protein disulphide isomerase family member)
- RBM39 (RNA binding motif protein 39)
- MON2 (MON2 regulator of endosome-to-Golgi trafficking)
- MORF4L2 (mortality factor 4 like 2)
- H1-0 (H1.0 linker histone)
- ABLIM1 (actin binding LIM protein 1)
- NAALADL2 (N-acetylated alpha-linked acidic dipeptidase like 2)
- SMC4 (structural maintenance of chromosomes 4)
- BCLAF1 (BCL2 associated transcription factor 1)
- VDAC1 (voltage dependent anion channel 1)
- PMP22 (peripheral myelin protein 22)
- LRBA (LPS responsive beige-like anchor protein)
- CLTC (clathrin heavy chain)
- SEC24D (SEC24 homolog D, COPII component)
- ZCCHC7 (zinc finger CCHC-type containing 7)
- DIS3 (DIS3 exosome endoribonuclease and 3'-5' exoribonuclease)
- ANKRD10 (ankyrin repeat domain 10)
- HM13 (histocompatibility minor 13)
- NR6A1 (nuclear receptor subfamily 6 group A member 1)
- ZMYM2 (zinc finger MYM-type containing 2)
- IFIT3 (interferon induced protein with tetratricopeptide repeats 3)
- ZNF292 (zinc finger protein 292)
- P4HA1 (prolyl 4-hydroxylase subunit alpha 1)
- PHACTR4 (phosphatase and actin regulator 4)
- GOLPH3L (golgi phosphoprotein 3 like)
- SLC44A1 (solute carrier family 44 member 1)
- DDX60 (DExD/H-box helicase 60)
- TNRC6B (trinucleotide repeat containing adaptor 6B)
